# Benzothiazyl Disulfide-2600 mg/kg in Corn Oil-Rat-Liver-3d

Organism: Rattus norvegicus
Source: Enrichr library DrugMatrix
Set type: genes differentially expressed in rat or human cells and tissues after a compound
Resource: https://ntp.niehs.nih.gov/drugmatrix/

Up-regulated or higher (282):
Orm1, Cpt1a, Hspe1, Tsku, Chchd3, Gda, Pawr, Gys2, Stat3, Phb2, Wbp1l, Pnpla2, Rps3a, Fbl, Psme4, Uso1, RGD1561181, Cfi, Mapk6, Hikeshi, Bag3, Tcp1, Ifrd1, Tacr1, Pcbp1,
Pbld1, Hspa8, Itpa, Slc22a1, Mogs, Slc25a25, Hp, Gsta2, Ppp1r3c, Gclc, Snx5, Dnajc3, Pacc1, Hmgcr, Papss2, Emc3, Fos, Selenbp1, Usf2, Rps8, Timm13, Vtn, Psmb7, Nqo1, RGD1564906,
Etf1, C18h18orf32, Eef2, Tmem223, Rapgef5, Rbm8a, Rab17, Aox1, C4bpa, C9, Srsf5, Puf60, Psmd3, Klf6, Chac1, Rad23b, Retreg1, Azgp1, Nop53, Pdk4, G0s2, Urah, Isyna1, Dohh, Sod1,
Rab5if, Gadd45a, Pgam1, Tmem205, Psme1, Rps6, Npm1, P2ry2, Abcf1, Gc, Net1, Ccdc47, Zfp36, Cox19, Tnfrsf1a, Zfp260, Mvd, Per1, Haao, Pgk1, Serpina3n, Klf9, Sc5d, Pnrc1, Tars1,
Nop9, Slc38a2, Tsc22d1, Ugt2b15, Eif4a1, Nherf1, Ahcy, Sdf4, Cavin3, Zfp189, Acy1, Usp14, Cd74, Ctsl, Mvk, Phlda3, Cops9, Adh1c, Klkb1, Gsr, Nlgn2, Sult1e1, Eif5, Psma4, Pck1,
Lcn2, Tst, Fgf2, Mbd3, Creg1, Prdx1, Tmem176a, Ola1, Rab4a, Rnf139, Cdc50a, Tbce, Ugp2, Mrto4, Cops4, Cbs, Btg2, Atp1b1, Aldh3a2, Msrb1, Hprt1, Acsl4, Fth1, Rpl12, Enc1,
Grpel1, Herpud1, Acaa1b, Polg2, Tmed9, Comtd1, Myh9, Ldhal1, Nsun2, Prxl2b, Idi1, Psmc2, Cyp7a1, Hspa5, Fam162a, Vmp1, Dus1l, Mfsd2a, ARD1, Cp, Tmem14c, Psmb10, RGD1563521, Cxcl1, Fasn,
Ube2g2, Pcolce, Ppp2ca, Rheb, Cd302, Csad, Gck, Slc3a2, Slc25a10, Ets2, Akr7a3, Cpb2, Serping1, Adora3, Gars1, Rpl10a, A2m, Rps11, Atp6v1c1, Usp5, Serpina10, Tob2, Akr1a1, Cyb5a, Nsmf,
Abcf2, Pgrmc1, Ube2b, Rack1, Tat, Napa, UGT1A6, Ces1c, Psmc4, Hmgn1, Fdft1, Ttn, Sumo3, Nr1h3, Cyp1a2, Dusp5, Itih4, Eif2s1, Clu, Minpp1, Msmo1, Srxn1, Jun, Gstp1, Rbis,
Reep6, Plpp2, Ppcs, Sccpdh, Rbbp7, Nudt4, Psmd13, Mcrip2, Wdr83os, Zfp354a, Tnfrsf12a, Trak2, Ndel1, Psmd4, Gstm1, Gsta3, Pccb, Insig2, Ntmt1, Txn1, Psmc1, Hmga2, Gclm, Ccdc86, Tmem97, Ldha,
Stbd1, Chka, Pitpnb, Ugdh, Gbe1, Ppa1, F5, Hmox1, Dstn, Ephx1, Babam2, Ubqln1, Sar1b, Atf3, Rab11a, Gar1, C4bpb, Rps15, Furin, C1qbp, Cfl1, Ak2, Ndufaf8, Stmp1, Pon1,
Acta2, Hspb8, Lurap1l, Bsg, Psmb3, Itih3

Down-regulated or lower (318):
Tent2, Acads, Ehhadh, Os9, Dhrs1, Lamp2, Dmgdh, Hadhb, Myd88, Slc6a13, Pabir1, Sult2a1, S100b, Cox5a, Calm2, Fetub, Rarres2, Apoe, Churc1, Pon2, Rps20, Serpina3m, Stac3, Cyp2e1, Gnmt,
Sec22b, Gstt3, Sec11a, Rnf5, Sdhb, Kdelr2, Dusp7, Urod, Acaa2, Cela1, Aldh6a1, Slc10a1, Mbl1, Ccs, Rrp7a, Rnase4, Nme3, Use1, Ndufs2, Ppif, Mrfap1, Nptxr, Hacd2, Kank1, Acad8,
Hexa, Cyp2c6, Plaat3, Fcgrt, Stard10, Itm2c, Atp5f1c, Sqor, Atp5mc1, Hand1, Fgb, Amacr, Tubb4b, Akr1d1, Luc7l2, Dgat2, Ndufb8, Chmp5, Atp5f1a, Fads2, Mrps25, Rcbtb2, Pemt, Cyp51, Ethe1,
Pfdn5, Ssr3, Nipsnap3a, Plau, Gjb1, Ephx2, Bri3, Sdhd, Thada, Acadl, Ccl6, Proc, Dynlt3, Akr1c14, C5h1orf210, Ndufs7, Rbp1, Bckdhb, Atp5po, Cyp17a1, Cxxc5, Alb, Cdh1, Hsd17b10, Selenop,
Slco1a1, Gne, Akap4, Timm23, Slc2a2, Acox2, Atp5mc2, Pxmp2, Mrps5, Fabp1, Serf2, Id3, Bet1, Ibsp, Rpl35a, Rai14, Isca2, Cpn1, Ang, Cdk1, Clpx, Zfand6, Vkorc1, Map2k5, Hspb3,
Pdia3, Fads1, Hsbp1, Ndufb11, Upb1, Abcb11, Lrp11, Dio1, Serpina3c, Acsl1, Fah, Tram1, Smad5, Avpr1a, Lamp1, Stat2, Lipc, Mgat4b, Selenof, Echs1, Cyp3a18, Baat, Atp5pb, Apoa5, Cept1,
Atp5mc3, Cd14, Nfe2l2, Tarbp2, Manf, Btbd2, Sec11c, Kynu, Ddc, Hsd17b2, Mtarc2, Spcs3, Mdh2, Slc37a4, Suclg1, Gmppa, Cib1, Pttg1ip, Ctsc, Cideb, Tmed2, Dhtkd1, Aadat, Fmo1, Sparc,
Spon2, Lcat, Plcg1, Sephs2, Vps51, Shmt2, Bkgd, Mal2, Cyp2a2, Kcna2, Nrep, Apoc1, Pyroxd2, Cd1d1, Gckr, LOC120101643, Prodh2, Pah, Cdo1, Pigr, Serpind1, Pgap6, Osgin1, Ivd, Acat1,
Trap1, Slco2b1, Arf5, Pnp, Hsd17b6, Tbca, Nr0b2, Apoa2, Eef1b2, Hadh, Rpl23, Park7, Gchfr, Apoa1, Prdx4, Rida, Mpc1, Retsat, HSD3B, Swi5, Pts, Comt, Pklr, Prph, Ftcd,
Fbp1, Pfkfb1, Amfr, As3mt, Cdc42, Zfp36l1, Gdi2, Scp2, Uqcrh, Dapk1, Nit2, Terf2ip, Yipf1, Cth, Cyp3a23-3a1, Hnrnpm, Popdc2, Lage3, Plg, Decr1, Apcs, Ndufb5, Katnbl1, Carhsp1, Gucy1b2,
Ghdc, Hal, Banf1, Glul, Hao2, Reln, Ca3, Hoga1, Mtarc1, Bcap31, Psmd2, Sert1, Arhgef19, Mtor, Tmem256, Etfb, Tpt1, Rpl18, Hacl1, Tmbim6, Cyp4f6, Otc, Sec23b, Perp, Lrp1,
Fabp7, Vps29, Rpl32, Nme2, Glmp, Tmed10, Tspan12, Dusp11, Gamt, Acadm, Dram2, Cisd1, Icam1, Cox7b, Arf4, Grhpr, Adi1, Rnls, Tm4sf4, Asic3, P4hb, Thnsl2, Acly, Nnt, Cope,
Galnt11, Crot, Ca5a, Cyp2c11, Ddx27, Adtrp, Gabarap, G6pc1, Nipsnap1, Nsdhl, Anpep, Faap24, Mgst1, Mat1a, Hmgcs1, Ptgis, Rpl6, Plekhb1
